Organism: Homo sapiens
Source: Enrichr library LINCS L1000 Chem Pert
Set type: genes differentially expressed after treatment with a drug or compound
Resource: https://clue.io/

Up-regulated or higher (93):
- ACTG1 (actin gamma 1)
- AFF1 (ALF transcription elongation factor 1)
- AGER (advanced glycosylation end-product specific receptor)
- AKAP13 (A-kinase anchoring protein 13)
- ANKRD12 (ankyrin repeat domain 12)
- ARID4B (AT-rich interaction domain 4B)
- ARPC2 (actin related protein 2/3 complex subunit 2)
- ASAP2 (ArfGAP with SH3 domain, ankyrin repeat and PH domain 2)
- ASB8 (ankyrin repeat and SOCS box containing 8)
- ATF7IP (activating transcription factor 7 interacting protein)
- ATP1B1 (ATPase Na+/K+ transporting subunit beta 1)
- ATP6V0A1 (ATPase H+ transporting V0 subunit a1)
- ATP6V0E1 (ATPase H+ transporting V0 subunit e1)
- BAP1 (BRCA1 associated deubiquitinase 1)
- BEX4 (brain expressed X-linked 4)
- BTN3A3 (butyrophilin subfamily 3 member A3)
- CA14 (carbonic anhydrase 14)
- CAPN10 (calpain 10)
- CCDC106 (coiled-coil domain containing 106)
- CCL25 (C-C motif chemokine ligand 25)
- CD209 (CD209 molecule)
- CDH3 (cadherin 3)
- CFAP68 (cilia and flagella associated protein 68)
- CHRNA3 (cholinergic receptor nicotinic alpha 3 subunit)
- CLDN18 (claudin 18)
- CLIP1 (CAP-Gly domain containing linker protein 1)
- COL4A3 (collagen type IV alpha 3 chain)
- COLEC12 (collectin subfamily member 12)
- COLQ (collagen like tail subunit of asymmetric acetylcholinesterase)
- COPZ1 (coat protein complex I subunit zeta 1)
- CTSL (cathepsin L)
- CXCR5 (C-X-C motif chemokine receptor 5)
- CYLD (CYLD lysine 63 deubiquitinase)
- DNM2 (dynamin 2)
- DTX2 (deltex E3 ubiquitin ligase 2)
- EI24 (EI24 autophagy associated transmembrane protein)
- ELAC2 (elaC ribonuclease Z 2)
- EYA2 (EYA transcriptional coactivator and phosphatase 2)
- FAM149B1 (family with sequence similarity 149 member B1)
- FOXN3 (forkhead box N3)
- G6PC2 (glucose-6-phosphatase catalytic subunit 2)
- GJD2 (gap junction protein delta 2)
- GRIN1 (glutamate ionotropic receptor NMDA type subunit 1)
- GUF1 (GTP binding elongation factor GUF1)
- GULP1 (GULP PTB domain containing engulfment adaptor 1)
- H2BC8 (H2B clustered histone 8)
- HCCS (holocytochrome c synthase)
- HIP1R (huntingtin interacting protein 1 related)
- HK1 (hexokinase 1)
- IGF1R (insulin like growth factor 1 receptor)
- IGHM (immunoglobulin heavy constant mu)
- ITCH (itchy E3 ubiquitin protein ligase)
- JPT2 (Jupiter microtubule associated homolog 2)
- KAT8 (lysine acetyltransferase 8)
- KBTBD2 (kelch repeat and BTB domain containing 2)
- KLHL11 (kelch like family member 11)
- LRPAP1 (LDL receptor related protein associated protein 1)
- MLEC (malectin)
- MTCL1 (microtubule crosslinking factor 1)
- MVB12B (multivesicular body subunit 12B)
- NPHP4 (nephrocystin 4)
- NPRL2 (NPR2 like, GATOR1 complex subunit)
- NTRK2 (neurotrophic receptor tyrosine kinase 2)
- NUDT2 (nudix hydrolase 2)
- OR10J1 (olfactory receptor family 10 subfamily J member 1)
- PCNA (proliferating cell nuclear antigen)
- PKP3 (plakophilin 3)
- POLR1HASP (POLR1H antisense, pseudogene)
- PRPF4 (pre-mRNA splicing tri-snRNP complex factor PRPF4)
- PTMA (prothymosin alpha)
- PTPN21 (protein tyrosine phosphatase non-receptor type 21)
- PWP1 (PWP1 homolog, endonuclein)
- RAD9A (RAD9 checkpoint clamp component A)
- SLC19A4P (solute carrier family 19 member 4, pseudogene)
- STK38 (serine/threonine kinase 38)
- TBC1D1 (TBC1 domain family member 1)
- TCEAL4 (transcription elongation factor A like 4)
- TP53AIP1 (tumor protein p53 regulated apoptosis inducing protein 1)
- ULK2 (unc-51 like autophagy activating kinase 2)
- USP15 (ubiquitin specific peptidase 15)
- VWA7 (von Willebrand factor A domain containing 7)
- WSB1 (WD repeat and SOCS box containing 1)
- XK (X-linked Kx blood group antigen, Kell and VPS13A binding protein)
- ZNF839 (zinc finger protein 839)
- ZNF84 (zinc finger protein 84)
- ZNF93 (zinc finger protein 93)
- ZNHIT1 (zinc finger HIT-type containing 1)
- ZNRF4 (zinc and ring finger 4)
- ZP2 (zona pellucida glycoprotein 2)
- ZRSR2 (zinc finger CCCH-type, RNA binding motif and serine/arginine rich 2)
- ZYX (zyxin)
- ZZEF1 (zinc finger ZZ-type and EF-hand domain containing 1)
- ZZZ3 (zinc finger ZZ-type containing 3)

Down-regulated or lower (79):
ABHD2 ACAT1 ACKR4 ADCK2 ADH5 ALAD ALDOB AMPH AMT AMZ2 ANKRD36BP2 AP3S2 APBB2 AQP1 ARF1 ARMC9 ASF1A ATAT1 ATP5PF ATP6V0E1 ATP6V1D ATP8B4 ATRN ATXN7L1 AVEN
BAD BAHD1 BTC CADM3 CAPNS1 CCDC25 CD55 CHI3L1 CHMP6 CIB2 CLSTN1 CLTB COPB2 CRB1 DEPDC5 DFFB DKC1 DLK2 DNAJB1 DNAJC9 DYNC2LI1 EED EEF1G EVA1B FAM13A
FHL2 FKBP4 GABBR1 GABRA6 GCNT3 GGA2 GM2A GNRHR H3C11 HADHA HCG4 HSPH1 IGHM KCNS3 KLHL21 MACF1 MAPK13 MELK NALF2 NOP14-AS1 NTRK2 PDLIM1 PTK2 QTGAL SBSPON
SESN1 SMC4 TMEM258 ZNF586

Set: CPC006 SW620 6H-BRD-K12184916-0.63
